KMT2A
Homo sapiens, Harmonizome dataset LINCS L1000 CMAP CRISPR Knockout Consensus Signatures

lysine (K)-specific methyltransferase 2A. This gene encodes a transcriptional coactivator that plays an essential role in regulating gene expression during early development and hematopoiesis. The encoded protein contains multiple conserved functional domains. One of these domains, the SET domain, is responsible for its histone H3 lysine 4 (H3K4) methyltransferase activity which mediates chromatin modifications associated with epigenetic transcriptional activation. This protein is processed by the enzyme Taspase 1 into two fragments, MLL-C and MLL-N. These fragments reassociate and further assemble into different multiprotein complexes that regulate the transcription of specific target genes, including many of the HOX genes. Multiple chromosomal translocations involving this gene are the cause of certain acute lymphoid leukemias and acute myeloid leukemias. Alternate splicing results in multiple transcript variants.[provided by RefSeq, Oct 2010] (NCBI Entrez Gene Database, 4297)

Link: https://ncbi.nlm.nih.gov/gene/4297
Set type: gene perturbation
Association: gene-gene associations by differential expression of gene A following perturbation of gene B
Measurement: gene expression by L1000 assay

Increased expression (249):
XIC, KLK10, KYNU, PPP1R13B, SGK1, CDKN1A, IFI6, IFI27, SSBP2, ANXA1, KLK11, ABLIM1, ISG15, IFI16, MTUS1, CLEC2B, PDZK1IP1, THBS2, MX1, AKR1B10, AMIGO2, ADM, CXCL8, H2AC6, ATF3,
C3, KRT23, SLC7A11, VNN1, ISG20, HSPA1A, TNFAIP3, CFI, CDC25B, OXTR, SLPI, SCGB2A1, PEG3, PI3, GREB1, LMO2, MVP, CA2, IFI44L, AKAP12, IFIT1, DEFB1, EIF5A, DPYSL3, PLAAT3,
S100A8, IFI44, GOLGA8A, TLE4, PTHLH, TM4SF1, POLDIP2, EGR2, SCGB1D2, LGALS3BP, LAMP3, LUM, FABP4, CEACAM5, SIRPA, ARID4A, EIF2S3, LY96, ABCA8, SLC67A1, SLC38A2, HSPA6, CASP10, MYRF, LCN2,
SLC2A10, CD55, PRAME, HOXC6, NEU1, ZDHHC11, BEX4, TSPAN8, RNASET2, OAS2, SNHG32, MKNK2, UBE2L6, BST2, RBMS1, NSG1, ASRGL1, GPNMB, EFNA1, GSTP1, FOXO1, CXCL12, SERPINB2, TFAP2C, SP100,
ADA, SLC6A14, INAVA, TUBA4A, GASK1B, CXCL5, SLC12A8, IFIT3, ALDH1A1, PLAT, RCBTB2, SAT1, OAS3, YPEL5, SP110, SCGB2A2, CRABP2, AHNAK2, AREG, ALDH1A3, SLC18A1, NT5E, S100A7, FN1, BTG1,
PRNP, IGFBP5, CEBPB, UGT2B28, HERC6, DNAJC12, MRPL18, EPS8L1, DDX11, CX3CR1, S100A9, SMC1A, IGFBP2, SLC7A7, AKR1C3, PMAIP1, GALNT6, H2BC5, TRIM16, TM9SF3, KLK6, HLA-B, PLIN3, MAL, KLK8,
CLIC3, DHRS9, BLNK, GABRP, PDGFD, SKAP2, MYOF, EEF1A2, SPRR3, SERPINB5, DDIT4, OAS1, TIMP2, FLRT3, CARHSP1, AZGP1, DNAJB1, WLS, MAGEA3, STX1A, CPS1, TRIM22, NEAT1, CLTB, PLAAT4,
RASSF2, CNTN1, ZBED2, GDF15, PDCD4, NUDT9, SCPEP1, CHST15, TFF1, PSMB8, S100A12, NELL1, LGALS4, GUCY2C, TCIM, ECM1, CX3CL1, ZYX, CXCL1, SYNM, GPR37, MAF, ATP6V1D, F2RL1, TFPI2,
P4HA2, IER5, SAMD9, AQP3, IL32, CD200, GIMAP4, MCL1, DDR2, CAPN3, SP140L, LINC00623, SULT1A1, PLCL1, ETFB, NCAM1, BHLHE41, INHBE, IFIH1, MAFB, MAP1LC3B, STXBP2, OPHN1, FMO1, DDX60,
TUBB2A, MMP7, FOXL2, GLRX, VLDLR, CSRP1, MCM2, IL1RN, MYH10, DDIT3, DNAJB2, NRCAM, TGFA, MLPH, AMMECR1, WNT5A, ST6GALNAC5, TPD52, LMCD1, COLEC11, GPR137B, BID, KDM3A, DKK3

Decreased expression (248):
EIF1AY, RPS4Y1, KDM5D, TPSAB1, MAMLD1, COQ8A, SERPINF1, ELN, DDX3Y, CHKB, MMP9, SPRY2, PFKL, DDAH1, TYMS, CXCL13, FGFR3, TMT1A, THAP12, UGCG, HMGB2, CD9, TNC, LGR5, CD320,
CENPU, ZBTB18, NOTCH1, TMEM158, MAD2L1, RAPSN, SLC37A4, POLE2, PAXIP1, DBF4, LTBP1, USP7, FIS1, CDCA4, SERPINI1, CLU, PDGFC, CRY1, NETO2, USP9Y, DUT, DEK, TNS3, CCDC92, FEN1,
EOGT, BMP4, TRIB2, CCND2, JAG1, PRDX2, PRC1, KIF20A, RXRA, ENO2, RANBP1, SATB2, NUP54, CNN3, RPA3, RCAN2, MCM5, RPIA, UAP1, PTPRD, FBLN1, SUV39H1, ANP32E, PAK1IP1, MCM6,
ING3, CCL19, STK26, NUSAP1, VOPP1, RMI1, ENPP2, TNFSF13B, GGH, CPA3, EPHB2, TOP2A, CCNA2, AKR7A2, CXCL9, GATA2, NPTN, SLC29A1, SOCS5, SKP2, USP1, DNMT3A, PHTF2, SIX1, CCL18,
OLFM4, INPP5A, CDC7, LBR, SYNGR3, GALNT1, P4HTM, PRDX4, ACAN, SUMO3, IFT74, CDC45, SNRNP40, GOLIM4, DCK, LOXL1, CCNB2, GNG10, CDK2AP1, TJP2, AP5M1, RGS1, RHOB, FXYD6, PENK,
HMGB3, VCAM1, MECOM, CCNF, SMAD7, FANCL, PKM, FOXM1, KANK1, TXNDC9, PSMD3, DPM3, CST7, EZH2, VRK1, PAGE4, ADAM9, GNA11, FASN, NUDT1, BLM, PHACTR2, ATP13A3, GINS2, DLGAP5,
PRUNE1, MIOS, HSPA14, XYLT1, SLC6A8, CAAP1, TIPIN, PTN, ACAT1, RAD51AP1, ID1, NXN, EML3, TMA16, PRR16, NEK2, EMID1, CHPT1, PRR5, ANKRD17, ATP6V0E2, RBX1, SV2B, IPO5, KIF15,
DUSP2, SLC1A3, CRLF1, AIMP1, OIP5, NOL11, TTTY15, MNAT1, AURKA, MICAL2, TENT5C, FBN2, HAS2, RTN1, TMEM38B, KIF18B, RNF43, LSS, RPA1, UTP20, CDK1, GET1, SUPT16H, CHAF1B, NSL1,
SACS, OLFML2B, SMARCA4, MRPL12, NCAPD3, PCOLCE2, SMC4, MT1E, NFIC, NFE2L3, ABCD3, LMNB2, ADAMDEC1, PLEKHF2, MELK, REG3A, MED22, TK1, CHMP6, PTP4A2, THY1, CCP110, AASDHPPT, RRAGA, MTPAP,
CDO1, PMF1, SIRT3, ECT2, COL2A1, HSD17B4, PBK, TRIM37, ATF1, NIPSNAP2, MCM3, PRKDC, RBM3, COPS7A, TIPRL, S100A2, APOBEC3B, STMN1, SCRG1, RACGAP1, BMI1, GNE, DHDDS
